BRD-K64890080_BI-2536_MDAMB231_24_h_0.04_um
Homo sapiens, Harmonizome dataset LINCS L1000 CMAP Signatures of Differentially Expressed Genes for Small Molecules

Set type: small molecule perturbation
Association: gene-small molecule associations by differential expression of gene following small molecule perturbation
Measurement: gene expression by L1000 assay

Increased expression (21):
- 1060P11.3
- ALDH2 (aldehyde dehydrogenase 2 family member)
- BEX1 (brain expressed X-linked 1)
- CNOT4 (CCR4-NOT transcription complex subunit 4)
- CSGALNACT1 (chondroitin sulfate N-acetylgalactosaminyltransferase 1)
- DMAC2L (distal membrane arm assembly component 2 like)
- GLS (glutaminase)
- KPNA2 (karyopherin subunit alpha 2)
- NFATC3 (nuclear factor of activated T cells 3)
- NPR3 (natriuretic peptide receptor 3)
- NR4A2 (nuclear receptor subfamily 4 group A member 2)
- PAN2 (poly(A) specific ribonuclease subunit PAN2)
- PECAM1 (platelet and endothelial cell adhesion molecule 1)
- PLIN2 (perilipin 2)
- PLK1 (polo like kinase 1)
- PRUNE2 (prune homolog 2 with BCH domain)
- RTCA (RNA 3'-terminal phosphate cyclase)
- SLC30A1 (solute carrier family 30 member 1)
- SLC38A1 (solute carrier family 38 member 1)
- SRGN (serglycin)
- STXBP1 (syntaxin binding protein 1)

Decreased expression (39):
- MCM3 (minichromosome maintenance complex component 3)
- CCNE2 (cyclin E2)
- CPA3 (carboxypeptidase A3)
- NIBAN1 (niban apoptosis regulator 1)
- GOT2 (glutamic-oxaloacetic transaminase 2)
- CXCL13 (C-X-C motif chemokine ligand 13)
- PERP (p53 apoptosis effector related to PMP22)
- COL15A1 (collagen type XV alpha 1 chain)
- MXRA5 (matrix remodeling associated 5)
- YBX3 (Y-box binding protein 3)
- SERPING1 (serpin family G member 1)
- S100A9 (S100 calcium binding protein A9)
- IGL (immunoglobulin lambda locus)
- CBR3 (carbonyl reductase 3)
- KRT19 (keratin 19)
- KRT14 (keratin 14)
- IGFBP3 (insulin like growth factor binding protein 3)
- TRIP6 (thyroid hormone receptor interactor 6)
- SPRR1A (small proline rich protein 1A)
- SERPINB5 (serpin family B member 5)
- DDX21 (DExD-box helicase 21)
- BACE2 (beta-secretase 2)
- MMP11 (matrix metallopeptidase 11)
- SPARCL1 (SPARC like 1)
- KRT6B (keratin 6B)
- KRT17 (keratin 17)
- RNF128 (ring finger protein 128)
- IL17RB (interleukin 17 receptor B)
- MPZL2 (myelin protein zero like 2)
- C3 (complement C3)
- RAD23B (RAD23 nucleotide excision repair protein B)
- ALDH1A3 (aldehyde dehydrogenase 1 family member A3)
- KRT5 (keratin 5)
- WNT5A (Wnt family member 5A)
- IFI16 (interferon gamma inducible protein 16)
- CLTB (clathrin light chain B)
- PTN (pleiotrophin)
- AQP3 (aquaporin 3 (Gill blood group))
- HLA-B (major histocompatibility complex, class I, B)
